Organism: Homo sapiens
Source: Harmonizome dataset CM4AI KOLF21J CRISPRi Gene Perturbation Atlas
Set type: gene perturbation
Association: gene-gene perturbation associations by differential expression of gene A following perturbation of gene B
Measurement: gene expression by RNA-seq

Increased expression (258):
LBHD1, OR5B12, ADGRE3, IZUMO3, IGFL3, OR52A5, TRIM10, FGL2, MGAM2, TNFSF15, WT1, CTRL, CTRC, ZNF99, TPBGL, GJA3, SIX2, CD6, CD5, SLC6A3, ZNF503, ZNF492, MS4A4A, PAX6, LRG1,
BATF, IL2RB, PTGS1, AIPL1, CRYAA, ZNF804B, KRTAP5-1, TRIB2, TPH1, OR4E1, SPDEF, CRYGA, MUC22, GIMAP4, SLC23A3, BIRC7, UBE2U, NRROS, AVPR2, TRPV6, LRRC10B, APOBR, MUC20, MNX1, PVRIG,
LOC124909439, CES4A, GIPC3, PTH1R, GPR35, PNLIPRP1, SRGN, SLC2A5, RSPH4A, TRIM31, SAG, CCDC198, GPRASP3, LOC114841035, CIMIP2A, ANKRD42-DT, NOTCH2NLB, C1orf232, CIMIP3, AKAIN1, H2AC1, CGB3, AJM1, FOXC1, XKR3,
LY6H, PIWIL1, BHLHA9, CYP3A4, NR1I3, CBLN3, CD79A, GOLGA6L4, NXPE2, CLDN2, PTPRQ, RGS21, SAA1, LY6K, ZNF705D, C15orf62, ABCA8, GATA2, OR7D2, GPR83, LRRC73, BLNK, C9, OAS2, OR6B1,
ACKR1, OR56A3, EFCAB3, BTNL3, RETNLB, CLRN1, IL21R, SLC32A1, TDRD10, LAIR1, C16orf78, NPBWR1, SERPINB5, ARHGAP20, WDFY4, DNAJC22, DMTN, ELANE, CMTM5, KRT15, MCIDAS, MORC1, MBOAT4, APOD, LRRC46,
CDH10, POU2AF1, LHX5, C1orf105, TSPAN19, SERPINB2, HPGDS, CXorf58, DRC7, BTG4, GOLGA8N, OR52N5, FOXS1, UBXN10, CTSW, C2CD4A, GPR50, IL19, IL1A, SST, MUC7, OCM, ANKRD55, GFRAL, SIGLEC15,
DLX5, TRHR, CHRDL2, APOL6, SSX1, MLC1, FGF16, APOL1, NLRP5, HEPACAM, FOXP3, TGM6, TTC34, AGBL4, ZBED6, ANGPTL3, TRPM2, PIK3R6, KIF12, NUTM2F, LHB, PAGE2B, GGN, CEACAM21, CD80,
PPP1R3C, GLRB, OR2A12, DEGS1, GOLGA6C, BRWD1, SLC16A11, SIRPA, CUEDC2, CEP70, PTPN18, BRI3BP, AARD, ABCF3, TMEM151A, TFB1M, TDRD1, TMEM106B, KSR1, XPA, MED17, PLAGL1, CCNA2, ZDHHC21, SPX,
NSG2, GPRC5A, PCDHGC3, FAM86B2, OPRL1, TWIST1, C2orf92, HSPA1L, SPACDR, CATSPERT, ZC3H11C, KEAP1, SLC24A4, LRRC56, SFXN3, ENTPD8, GDE1, SLFNL1, GPBP1L1, RTCB, LYVE1, AGTR1, FGF8, GDA, NRXN3,
C10orf88, RBX1, RORA, RDH5, ZNF500, TMEM74B, RRAGD, HAUS1, PCDHB2, ZSWIM4, VPS72, ALAS1, CCNT1, ABI2, C19orf25, FBXO2, RILP, TMEM245, ZFP2, MARCHF1, C14orf39, YY1, ALKBH5, DUSP3, AGER,
GUCA1B, PPM1H, PABPC1L2A, ZMYND8, FGFR2, MMRN2, EPN3, PPIL4

Decreased expression (102):
PTH2 HAO2 DYDC1 WNT9B ACTR3C IZUMO4 MAPK8IP2 MICAL2 A1CF GJA5 MSANTD1 TMPRSS11D ARHGAP30 COL20A1 PRR29 GCOM1 CLEC4C ITGB7 LRRC8C-DT FAM229A EPHA10 PCDHAC1 APP-DT EVI2A KCNK9
VAV1 C22orf42 TAS2R31 SOS2 TUSC2 LRRN3 NLRC4 SANBR TMTC1 GINS3 GBA2 GCK RDH11 LACTB TRIAP1 GRPEL1 FBLN5 SBK1 IMP4 C8orf34 GRM3 UBXN11 SGCB CMKLR2 CLDN23
FER1L6 RBM34 MICOS13 PIBF1 LRP11 LRRIQ3 CALHM2 FOXK1 TTLL9 HRH1 NPB UGDH PPP1R11 CYCS MAOB GNG4 FTSJ1 CCND2 CPSF2 TMEM179 SHOX SLC24A5 TMEM147 CEP162 DOHH
LRRC7 TICRR GRK6 STARD10 UQCRQ ZNF865 WIPI1 NRIP1 PPP4C ANGPT4 ESCO2 NDUFAF7 DHRS1 MSN FEZ1 CDKL4 NOS3 TOR1A IRAK1 AAAS DUS2 SDHD LRRC34 WEE1 CTH
EFCAB8 STYXL1

Gene set: VEGFA
vascular endothelial growth factor A. This gene is a member of the PDGF/VEGF growth factor family and encodes a protein that is often found as a disulfide linked homodimer. This protein is a glycosylated mitogen that specifically acts on endothelial cells and has various effects, including mediating increased vascular permeability, inducing angiogenesis, vasculogenesis and endothelial cell growth, promoting cell migration, and inhibiting apoptosis. Elevated levels of this protein is linked to POEMS syndrome, also known as Crow-Fukase syndrome. Mutations in this gene have been associated with proliferative and nonproliferative diabetic retinopathy. Alternatively spliced transcript variants, encoding either freely secreted or cell-associated isoforms, have been characterized. There is also evidence for the use of non-AUG (CUG) translation initiation sites upstream of, and in-frame with the first AUG, leading to additional isoforms. [provided by RefSeq, Jul 2008] (NCBI Entrez Gene Database, 7422)
